# AC-76-JB92_0.1uM

Organism: Homo sapiens
Source: Harmonizome dataset NIBR DRUG-seq U2OS MoA Box Gene Expression Profiles
Set type: drug perturbation
Association: gene-drug perturbation associations by differential expression of gene following drug perturbation
Measurement: gene expression by RNA-seq

Dose=0.1uM, Aurora-A (ARK1) Kinase Inhibitors;Heat Shock Protein 27 (hsp27) Inhibitors;TNF-alpha Release Inhibitors;MAPKAP-K2 (MK2) Inhibitors targeting AURKA, MAPKAPK5, MAPKAPK2 (Novartis, 16119021)

Increased expression (8):
- RPS13 (ribosomal protein S13)
- LBHD1 (LBH domain containing 1)
- RBM3 (RNA binding motif protein 3)
- RPS21 (ribosomal protein S21)
- RPL19 (ribosomal protein L19)
- S100A2 (S100 calcium binding protein A2)
- RPS8 (ribosomal protein S8)
- S100A11 (S100 calcium binding protein A11)

Decreased expression (9):
CDK9 SLC39A13 SERPING1 P4HB CLU SAMHD1 PITPNM1 CKB NAP1L4

Link: https://pubchem.ncbi.nlm.nih.gov/compound/16119021
